# CPC006 VCAP 24H-BRD-K90999434-10.0

Organism: Homo sapiens
Source: Enrichr library LINCS L1000 Chem Pert
Set type: genes differentially expressed after treatment with a drug or compound
Resource: https://clue.io/

Up-regulated or higher (56):
GPR12 CDK2 ARHGAP28 FN1 MSH6 KCNJ5 AKR1C3 ENSA APOE CIZ1 ABL1 ACAA2 ADCY9 DNAJC9 CA12 NAXD CASP6 NOTCH1 CDC14B ITGA6 CLPX CHRDL1 GHR KANSL1L EPPK1
DSG2 KARS1 BATF MACF1 ADAM17 CFAP45 PSMB10 EPRS1 DLGAP1 C6orf47 ARF6 DLGAP4 CLTA ADH5 MIA2 GNB5 SPP1 CBFA2T2 AMZ2 LOXL1 CPNE1 CLU ETS2 CASQ2 CRISP1
PTGER4 GMNN AGRN CACYBP EP400 COPZ1

Down-regulated or lower (18):
ACADL ACRV1 ADAMTS7 AP3S2 BAD CEP135 DDX49 EGFR EPB41L1 FGF14 GAP43 HDAC6 IL1B IL27RA MYL9 NR4A2 PLXNA1 PPP1R14B
